BE-17-CS60_10uM
Homo sapiens, Harmonizome dataset NIBR DRUG-seq U2OS MoA Box Gene Expression Profiles

Dose=10uM, Tanespimycin, CHK1 Expression Inhibitors;Inhibitors of Signal Transduction Pathways;Heat Shock Protein 90 (hsp90) Inhibitors targeting HSP90AA1 (Novartis, 6505803)

Link: https://pubchem.ncbi.nlm.nih.gov/compound/6505803
Set type: drug perturbation
Association: gene-drug perturbation associations by differential expression of gene following drug perturbation
Measurement: gene expression by RNA-seq

Increased expression (535):
HSPA1A HSP90AB1 HSPA8 MS4A15 RACK1 FTL CRYAB RPS2 EEF1D TPT1 AKR1C2 KRT4 PRDX1 RPL13A PLOD1 DNAJA1 RPLP1 RPL3 RPLP2 PCBD1 RPL15 RPS4X PRDX5 HSPD1 RPL19
HSP90AA1 SOD1 AHSA1 FTH1 RPL4 SERF2 MT1E RPS23 RPS9 MRPL13 HSPB1 SELENOW UBB AKR1C1 HSPA1B HSBP1 EEF1A1 EIF1 UBC RPSA RPL27A CCT3 RPL12 VIM RPL10A
ATP5MC2 CYP4F3 CLU RPS5 KISS1 RPL9 RSL24D1 MYL4 HSPB3 ABCB5 RPL32 RPL26 RPL11 EIF3L AVPI1 RPS11 NOP53 RPS19 CLIC5 UBA52 RPL28 RPS24 RARB SELENOP PFDN5
RPL7A TMBIM6 TIMP1 RPS13 RPS18 FGD3 RPS8 KLHL40 RPL23 LDHB RPS6 RPL29 SLC25A6 NBEAL1 RPS27A RPS3A AURKAIP1 PTTG1 RPL37 RPL8 RPL7 LINC02762 EIF3F RPL5 EIF3K
RPS16 COX6B1 SLC25A5 MYL1 RPS20 NNMT SSR4 HDAC5 RPL18A DDOST SLC25A3 CCNB1 ALPP RPL38 TRIM16 HIGD2A UXT CCND2 MYDGF CCL26 MISP EEF1B2 RPL31 COX4I1 LIMCH1
MXD4 OSER1 CD44 NDUFB4 PSMB1 HEBP2 HSPE1 ITM2C KRT18 P4HB TUBA1C TACR1 MOB3B PSMB4 RPS10 RPS21 SERPINH1 CDC20 TMPRSS2 BEST1 GSTP1 TOMM20 SAA2 VAX2 EIF3H
HYOU1 NPC2 CCT5 TRMT112 RHBDD2 CD59 FBXO32 ALKBH7 ENPP2 NME2 CSNK2B GDF15 DYNLRB1 FKBP4 TM4SF1 RPS25 TIMP3 OAZ1 NME1-NME2 AKR1C3 RPL35A RPL14 HSP90B1 TGM1 ICAM1
CCNB2 SERP1 PSMB7 PSMD4 ZNF581 CTSL C4BPB CRELD2 PGF SH3BGRL3 MRPL51 CCT4 ERGIC3 RPL18 PSMB2 KCNQ1 RPL27 DCAF7 BTN3A3 PTRHD1 PKIG MRPS6 MRPS15 NQO1 EEF1G
ST13 CNN2 TMED10 RPS12 PNRC1 HSPA6 NACA CACYBP MBOAT7 SRP14 AIMP2 ARG2 GOLT1A MDH2 PDIA6 RPS3 FAU RPL30 COL5A3 RPS7 TUBA1A YPEL3 NR4A3 SNX3 RPS15
ZER1 RPL22 S100A4 P4HA2 PPIB ALDH1L1 UNC119 HINT1 SCARA3 HTATIP2 DNAJB1 TOGARAM2 SARAF DEDD2 POMZP3 BEX2 NDRG1 TLE5 TXNIP ANO2 LETMD1 SQSTM1 TMEM86A SNAPC1 CDK2AP1
ARF1 PSMB5 SHC1 S100A10 COPA RPL36AL RPL34 COX7A2L PSMB6 EIF3C ZFAND2A POLR1D GNG4 GSTO1 LAMTOR5 ATF4 SELENOM RNFT2 PGK1 INSL4 RPS15A VAMP1 AZIN2 UBE3D JSRP1
GALNT9 AK5 HBA2 ELOVL5 RTRAF CCNG1 LY6E CARD6 OLA1 UQCRFS1 TMEM258 UQCR10 PWWP3B MB HS6ST1 CD9 RCN1 SSR3 NDUFB8 PHACTR3 NSA2 MFAP5 MYO5B TMEM59 ATP5F1B
MARK4 TTC9 EIF3M BNIP1 HSPH1 PLCD3 COX5A STXBP6 PDK2 KIAA1217 TROAP PSMB3 SRGN RNF26 GAB2 TUBA1B NDUFS3 ANXA1 SECTM1 UBXN6 NSG1 TINCR SESN3 SNAP23 S1PR4
RPL6 LIMS2 CEBPD FXR1 SLC43A2 RSRP1 LGALS3 ETNK2 SEC13 NOA1 LMAN2L ZNF280A NCAM2 GPX4 KPNA2 INPP5D NDUFC2 EDA2R PSMG2 ATF7IP SPTBN1 GHITM AFF3 ELF3 PCMT1
UFC1 LAMA1 NBDY PIR AGTRAP RAB11A MTURN ZBED2 IGBP1 LY6K CCT8 VTI1B HLA-A TNNI1 CERS6 RPS17 NDUFA12 BAG3 PLPPR5 ANAPC16 ZNF219 ALDH3B1 PCBP2 WFS1 SERPING1
IFITM3 CHURC1-FNTB SMOC1 THBS4 NUMA1 TARDBP C12orf57 RPLP0 CCT6A SSR2 JMJD6 RNASET2 CYGB LINC02210-CRHR1 PSMD6 CDK7 SFTPA2 CASTOR2 GDPD5 GNG2 ARL6IP1 PDIA3 TMED3 KDELR2 METAP2
NXNL2 HSPA5 TOP2A SLC12A7 POLL WIPI1 PNKD COXFA4 RPL23A SUGT1 TENT5B SPCS1 MTCH1 CERS4 PCDHB16 KCNH8 RPL3L GOLPH3L NUDC EPHB4 QRSL1 BORCS7 UFD1 ATP5PO ZNF114
PPME1 CHD3 NINJ1 HMOX1 TYW3 NDUFAB1 TMEM130 CTDNEP1 SNF8 CKS1B RPL35 SFRP1 CCN5 MRPS27 MYO1F HEXA MCFD2 DELE1 CKS2 MAB21L4 LRRC41 EPDR1 A2M COX14 BLVRB
TXNL1 DMBT1 RPN2 NPM1 VEPH1 TPRG1L HEXIM2 TIMP2 B2M KCNQ2 PSMA5 C3 SPANXB1 CA8 KIAA0930 WNT3A COX6A1 CCDC102A CPNE1 COPE ZKSCAN2 SYF2 AHCY BUB3 RFK
SPINDOC GABARAPL1 UBXN1 ITGB2 CNNM2 SRI SPACA9 TMEM120A RPA3 NMU WIPF3 ATP1B2 COX17 LTAP1 PSMA2 TMPRSS4 SCAMP2 NUDT21 GSTM3 FKBP2 USP21 KLHL5 RPAIN DDIT4 TCP1
IQSEC2 LTBR MAST3 DDX5 SAT2 ABCB1 DCAKD REEP5 PKP2 GOLGB1 PPP1R15A CCNG2 GABARAPL2 COX7C PYURF ZNF473 CTNNBIP1 TMEM101 SEC61G GTF3C3 RASSF4 PAGE2B DHX40 CACNA2D4 IGFL2
MYL9 BAG2 THAP1 DAZAP2 CREG1 ST6GALNAC4 PPID PABPC1 KDELR1 PRELID3B

Decreased expression (537):
PMEPA1, MYEOV, REXO2, SERPINE1, CLPTM1L, RRM2, KRT75, ID1, IER3, UPP1, KRT81, CMTM3, AMIGO2, HNRNPAB, FHL2, NF2, CENPM, DTYMK, CCDC85B, JPT1, TPI1, CDK4, TGFBI, NDUFAF8, DDAH2,
DHRS2, MRPL14, GADD45B, TPM1, PAQR4, HNRNPD, CREB5, EIF4EBP1, TFDP1, CENPX, CISD3, LAGE3, KRTAP2-3, GINS2, BOP1, MCM3, MFAP2, GLS2, CPA4, PDXK, CCN2, MCM7, AP1M2, LOC112694756, JUND,
FOSL1, LSM7, IER2, RBM14-RBM4, NT5C, PAFAH1B3, TIMM13, ENO1, ATOX1, C1orf122, KRT10, CRIP2, HRNR, CLIC1, RPS19BP1, GPX1, KRT80, SRMS, NCAPH2, DCTPP1, TSPAN5, NT5DC2, NTMT1, FOXD1, MEA1,
SRSF2, RNASEH2A, DGCR8, COL16A1, DCBLD1, EIF6, ANAPC5, MYBL2, PPP1R14B, PLAUR, TUBG1, JUN, EPHA2, ID3, SLC25A21, PDLIM7, PHLDA2, FHOD1, CDCA4, SCO2, CCNE1, ESYT1, LOXL1, ZNF749, ATP5MC1,
YDJC, MYL6, RUSC1, RECQL4, FRMD6, PPM1G, TAGLN2, E2F1, COTL1, SDF2L1, MRPS34, CYCS, MCM6, AMDHD2, NAPRT, EIF3B, SPPL2A, UROS, DCXR, MCM5, GALE, UCK2, S100A2, PSMG3, ANAPC11,
EEF1A2, SMIM29, FADS2, TCF19, KCNMA1, SPHK1, THY1, PKMYT1, NUBP2, VMP1, SLX1B, TEDC2, MTG1, FEN1, PHLDB2, SLC29A1, KRT34, TRIM47, MTFP1, PDLIM4, RUNX1, DNAJC9, DDX56, AKR7A2, ZFP36L1,
MRPL30, DNMT1, SNRPB, FOXS1, ARHGEF40, FUS, FANCA, LAYN, DCBLD2, DGCR6L, VPS72, PAXX, DTL, ADAM19, FADD, CAVIN1, MAPK12, SDR39U1, CDC45, CDC42EP1, BHLHE40, ARID5A, CNN1, CIRBP, NXT1,
FES, FJX1, NUP62, SCD, MRPL41, SPATA33, UBL4A, HGS, MICAL2, DUSP2, SERPINB6, POLR3K, PDZD2, MAGEA1, TTLL12, CCDC137, CDC6, FSTL3, FAM50A, POP7, BMS1, LFNG, NCKIPSD, SAMD4A, LYPD1,
TGFB2, PMM1, GPRC5A, OXLD1, RHOC, NOL12, SSNA1, RBFA, TWF2, CTPS1, PCBP4, IFRD2, PTMA, EDARADD, POP5, RRP36, BABAM2, CHAC1, DNAJC5, TUBB4B, LAMTOR4, HAGHL, PPY, CSRP1, TRIP13,
RASGRF1, FIBCD1, AP5B1, WDR4, COL1A1, SMAD6, INHBA, RBM10, PLEKHJ1, MICALL1, NEDD8, CNOT9, EXT1, TNFRSF12A, PTRH1, HIRIP3, CYREN, TK1, HMOX2, TCP11L1, WDR76, TBCD, ITPA, SIVA1, RHOB,
HBEGF, TRA2B, COMTD1, ITGAE, PSMD8, LIF, TAC4, EHBP1L1, MRPL57, GLIPR2, C19orf25, MICALL2, PGP, DENR, PKM, RSAD1, NUDT8, MTHFD1, UQCC3, ARPC1B, METRN, MCM4, METTL22, PCLAF, FAM89B,
CGB8, GALK1, METTL26, TRIB3, C19orf81, ELOVL6, SPACA6, KCNN4, MDFI, PDLIM1, LIMK2, SAMD11, POLR2I, TMEM109, ARL4C, MRPS11, FASTKD4, MELK, RFC2, PYCR3, COX8A, FLOT1, SNX5, SAC3D1, MTMR11,
NCS1, SLC35B2, PLEKHG3, PLCB3, TLCD3A, TRAPPC1, RHOBTB3, EPHB2, CCDC9B, PFN1, TAGLN, CLSPN, PSMC3, PRPF19, RIN1, RRP1B, RIPOR1, P3H4, CDC42EP3, DUSP7, CNN3, XRCC3, DSN1, SLC43A3, DBNL,
TRPM2, NADK, PPDPF, AFG3L2, PLEK2, DGAT1, CHTF18, ACOD1, NEDD9, NFKBIE, PTGES2, TIMM8B, MAGEA4, ASL, GTPBP3, CLTB, PUS1, TMSB4X, SH3PXD2A, BCL7C, PPP1R13L, MVP, IL11, AP2M1, PXMP2,
HAUS8, JTB, TLNRD1, ARFRP1, SLC39A4, C1QTNF2, GNB1, TXNL4A, KREMEN2, RANBP1, BIRC7, ARL2, ANXA8L1, MAP7D1, PSME3, POLE, RRP9, PES1, COMMD4, RNPS1, MID1IP1, RIC8A, MRPL12, SLC33A2, FRMD8,
ZC3H12A, SRRD, MAFF, TTL, DHCR7, PFDN1, PMF1-BGLAP, THOC6, BRCA1, C19orf73, SLC25A10, SLC20A1, MYC, EIF2S1, FKBP5, GINS4, YWHAH, SOWAHC, PUSL1, PLK3, CAPN2, ASB1, POMT1, RHOT2, PPP1CA,
FSCN1, RARA, FARSA, HAPLN3, MAPK1IP1L, AAGAB, JPT2, RCOR3, C11orf68, RIOX1, SSBP4, PIAS3, BATF3, AP2S1, CMSS1, HGH1, LSR, LONP1, PDLIM3, DDX11, MMP24, STMN3, SLC25A37, GRWD1, RPL7L1,
FOSL2, PLEKHG2, NELFE, RAD51, EIF4G3, EDN2, IPO4, LOC102724023, SLC25A11, CHD6, SMAD7, PHC2, BMPR2, CD151, COX20, RRAS, SCX, SEMA7A, RING1, PACSIN3, TIMCC, PPP3CA, RRP12, NANOS1, PIKFYVE,
GSTM4, MAPK9, CAMK2N2, PFKP, TRIM65, MAGED1, APLP1, SLC10A3, MUC1, JMJD7-PLA2G4B, RAB34, SCAND1, INPP5J, RAB26, CD70, ASAP1, EXO5, WNT5B, EXOSC5, HCFC1R1, MPRIP, GEMIN4, PRELID1, EML3, KCTD14,
ZYX, RTEL1, CNPY4, DYNLT1, INTS5, CRABP2, ABCC3, TLN2, NOLC1, YRDC, ENDOG, MRM1, KRT17, ENTR1, ANTKMT, TMEM255A, SLC6A8, COL7A1, MSTO1, RAB32, BCL3, CLIC3, NOC2L, SPATS2L, ENO2,
UNC13D, GGTLC2, PPP4C, TLCD1, CAMK2N1, METRNL, MED10, POLD1, ACKR3, EGR1, EIF4A3, UNG, PROSER2, FTSJ3, TCF15, PPP1R7, MTLN, NUP188, QTGAL, MXD3, NXN, CSTB, NECAP2, CENPV, CGB3,
APRT, XPC, XPO6, NPPB, B3GAT3, SLC25A1, PVR, MEAK7, TSEN54, RUNX2, ELMO3, FASN
